Silenced gene: HSD11B1L
Species: Homo sapiens
Database: CM4AI KOLF21J CRISPRi Gene Perturbation Atlas, Harmonizome

Up-regulated genes (267):
KLHL18, PSMC1, DYNAP, ARL11, CDK5RAP2, LAPTM5, GPR150, ARRDC5, TMC2, CD300LG, ELF4, TLE6, TGM2, ICE1, LCN1, SMYD1, TINAG, ZNF560, CSMD3, RARRES1, ALOX15, CLCA2, TBXA2R, ARHGAP39, DNAAF9,
CDK11B, KLF1, IRF7, RNMT, C5AR2, SLC26A1, TSPAN1, SLC30A4, STAG3, RGPD1, SLC6A18, NF2, ADH4, AKIRIN2, TRPM8, PRTN3, ACSM3, TAL2, SPDYE1, OR5P3, FGF9, RNF144B, LAMA5, KMT5B, CCSAP,
SYT3, VTCN1, NAT16, HAPLN4, CHRNA5, FAM228A, TRIML2, OTUD6A, NTSR2, OTOF, DISP2, KCNN2, CD34, ENPP6, CATSPERT, WDR64, C1orf141, APOBEC4, DNASE1L2, SPATA31G1, NUTM2B, ROBO4, C2orf78, MAP3K14, CRIP1,
BDKRB2, TLE1, PVRIG, SGSM2, PPP1R14D, PRR18, LUZP2, SUN3, PDCD1, RGPD4, SLITRK1, TAS2R19, ARL13A, NCCRP1, SERPINA11, SFRP5, PMIS2, HSPB9, NOTCH2NLB, SERTM2, NOX3, PGA5, UCMA, NT5C1A, NPPB,
CGRRF1, LURAP1L, NPFF, SERINC4, SLCO1C1, SERPINI2, CPLX4, HTR3E, GOLGA8H, SLC9A7, VSIR, H2AP, ZG16, GULP1, GPR50, CIBAR2, EXTL1, ALB, KIF19, H1-8, RNF181, RNASE11, AJUBA, CRYBA4, PIM1,
OXNAD1, ZNF436, GNRHR, NIPAL4, CYP27B1, SPSB4, MFSD6L, C8orf74, C20orf204, IL21R, C3, PRKAR1B, PRDM7, AMBP, TMEM190, NOXA1, STEAP1, PRDM1, FAM131C, HSPA1L, CPHXL2, TEDC1, DAPL1, S100G, TTLL13,
LTV1, SLC35D3, NPIPB15, ANKRD63, GMNC, PROC, ADGRA1, TIE1, SLC22A9, PPP1R14C, ADAM7, CHMP2A, ZNF709, TMEM132D, ARHGEF25, MORN5, NAA11, OR1L6, APBB2, MAGEA4, ZNF843, PDE6A, CXCL6, PTGS1, C11orf91,
DCAF4L1, EDAR, CAPSL, RGS22, ZNF837, PSORS1C1, KIAA1755, CLIP4, GTF2A1L, VAV1, NDRG1, ZNF711, C1orf87, SPG7, EDARADD, EYA4, ZNF658, ENTPD8, WDR87, OTP, CCN3, OR2B11, PLK3, HMGB4, APOH,
FAM163A, CYP26A1, PDE6C, PCDHAC1, GRM1, LITAFD, ZNF540, RD3, PKD2L1, NRSN1, SCML4, CPN2, MAGEL2, DSG3, LCOR, KASH5, CLDN22, SPINK9, CRY2, PCMTD1, FIBP, CYP2E1, PKD1L1, SOWAHB, ZNF534,
ACRBP, BTNL8, HS3ST1, ARHGAP12, SLC46A3, EEA1, SUSD2, KCNK9, VRK3, GINS4, GJB3, DRD5, NUTM2A, FAM32A, SH3TC2, ANXA9, LRRC3C, ERICH5, NAA40, THTPA, ZSCAN22, MYL10, NFATC2, PDZRN4, ACOX2,
MDFIC2, MMP20, C5, PRRT4, VWA3A, HMX2, TMEM40, GPR146, NCF4, DLX5, LGALS14, TSLP, DCST1, PLGLB1, SLC2A5, BCL2L15, P2RY13
